Organism: Homo sapiens
Source: Enrichr library LINCS L1000 Chem Pert
Set type: genes differentially expressed after treatment with a drug or compound
Resource: https://clue.io/

Up-regulated or higher (102):
RREB1 WFDC8 PARD3 UBQLN2 GUF1 PPP1R14B CPD PATJ CAPZA2 MAGOHB NOX1 AQP1 TACR2 IL12A TP53BP1 DICER1 ADH5 BNIP3L ATP6V0A1 CEP135 ANKRD26 ADAMTS7 NRXN2 FBLN2 SNRPD3
ABCA5 ARHGAP19 GLS CEP76 HNRNPA3 CA3 AP1M2 RTN3 LILRA2 MVB12B ZBTB24 CALU BRD3OS NTRK2 ADCY2 AKAP13 P4HTM IMPDH1 NPAS1 NOL3 LIG3 PPAN PRDM5 HAVCR1 C11orf71
CLN8 IL16 AASS IGHM ALPK1 NR0B1 CCND3 PLCE1 KNL1 NPHP4 PTMA TANK AMACR CCDC30 NPR1 KIF18B NEU2 DBI IGF1R JMJD7 ARSD IDS TCF12 IGFBP1 TM9SF1
WWC2 HUS1 CREB3L1 CCHCR1 DDX31 NR0B2 ADAP1 TCP11L1 FBXO24 DDB1 GDF10 NOX4 COCH TGM2 PAX4 LPCAT4 ATXN2L IL22RA1 DTNA POU3F2 UBE2C ATP6V0A2 IFNA10 IL27RA HTR5A
TM4SF1 CHCHD7

Down-regulated or lower (92):
- ACOT7 (acyl-CoA thioesterase 7)
- ACTB (actin beta)
- ADAMTS2 (ADAM metallopeptidase with thrombospondin type 1 motif 2)
- ADAMTS8 (ADAM metallopeptidase with thrombospondin type 1 motif 8)
- ADCY2 (adenylate cyclase 2)
- AKR1C1 (aldo-keto reductase family 1 member C1)
- AKT2 (AKT serine/threonine kinase 2)
- ALPG (alkaline phosphatase, germ cell)
- AMPD1 (adenosine monophosphate deaminase 1)
- AMPD2 (adenosine monophosphate deaminase 2)
- ANKRD36BP2 (ankyrin repeat domain 36B pseudogene 2)
- APEH (acylaminoacyl-peptide hydrolase)
- APOC2 (apolipoprotein C2)
- APOC4 (apolipoprotein C4)
- ARF4 (ARF GTPase 4)
- ARFIP2 (ARF interacting protein 2)
- ARHGAP25 (Rho GTPase activating protein 25)
- ARHGAP35 (Rho GTPase activating protein 35)
- ARPP19 (cAMP regulated phosphoprotein 19)
- ARTN (artemin)
- ASCL1 (achaete-scute family bHLH transcription factor 1)
- ASMT (acetylserotonin O-methyltransferase)
- ATG12 (autophagy related 12)
- ATG3 (autophagy related 3)
- ATP6V0C (ATPase H+ transporting V0 subunit c)
- ATP6V1D (ATPase H+ transporting V1 subunit D)
- ATXN7L1 (ataxin 7 like 1)
- BCAT2 (branched chain amino acid transaminase 2)
- BMP6 (bone morphogenetic protein 6)
- BNC2 (basonuclin zinc finger protein 2)
- BRD4 (bromodomain containing 4)
- CACNB1 (calcium voltage-gated channel auxiliary subunit beta 1)
- CADM4 (cell adhesion molecule 4)
- CALML5 (calmodulin like 5)
- CAMK2B (calcium/calmodulin dependent protein kinase II beta)
- CAPNS1 (calpain small subunit 1)
- CASKIN2 (CASK interacting protein 2)
- CD6 (CD6 molecule)
- CD81 (CD81 molecule)
- CDHR1 (cadherin related family member 1)
- CIB2 (calcium and integrin binding family member 2)
- CLN3 (CLN3 lysosomal/endosomal transmembrane protein, battenin)
- COG7 (component of oligomeric golgi complex 7)
- COL6A1 (collagen type VI alpha 1 chain)
- COMT (catechol-O-methyltransferase)
- CRB1 (crumbs cell polarity complex component 1)
- CRHR2 (corticotropin releasing hormone receptor 2)
- CSPG5 (chondroitin sulfate proteoglycan 5)
- CYP3A43 (cytochrome P450 family 3 subfamily A member 43)
- DAXX (death domain associated protein)
- DDR2 (discoidin domain receptor tyrosine kinase 2)
- DENR (density regulated re-initiation and release factor)
- DNAJB5 (DnaJ heat shock protein family (Hsp40) member B5)
- DPF2 (double PHD fingers 2)
- DPYSL4 (dihydropyrimidinase like 4)
- DYNC1LI2 (dynein cytoplasmic 1 light intermediate chain 2)
- EIF3M (eukaryotic translation initiation factor 3 subunit M)
- EML3 (EMAP like 3)
- EMX1 (empty spiracles homeobox 1)
- EP300 (EP300 lysine acetyltransferase)
- ERG (ETS transcription factor ERG)
- ESR1 (estrogen receptor 1)
- FGA (fibrinogen alpha chain)
- FGFR2 (fibroblast growth factor receptor 2)
- FMO2 (flavin containing dimethylaniline monoxygenase 2)
- FN1 (fibronectin 1)
- GDNF (glial cell derived neurotrophic factor)
- GFI1B (growth factor independent 1B transcriptional repressor)
- GLI2 (GLI family zinc finger 2)
- GM2A (ganglioside GM2 activator)
- GNG5 (G protein subunit gamma 5)
- GPER1 (G protein-coupled estrogen receptor 1)
- HMG20B (high mobility group 20B)
- HROB (homologous recombination factor with OB-fold)
- HTATSF1 (HIV-1 Tat specific factor 1)
- IL4R (interleukin 4 receptor)
- KCNG1 (potassium voltage-gated channel modifier subfamily G member 1)
- KLHL21 (kelch like family member 21)
- LAGE3 (L antigen family member 3)
- MAP2K5 (mitogen-activated protein kinase kinase 5)
- NMT1 (N-myristoyltransferase 1)
- NPC1 (NPC intracellular cholesterol transporter 1)
- PDHX (pyruvate dehydrogenase complex component X)
- PDPK1 (3-phosphoinositide dependent protein kinase 1)
- PRKAR1B (protein kinase cAMP-dependent type I regulatory subunit beta)
- PROS1 (protein S)
- SKIC2 (SKI2 subunit of superkiller complex)
- SMNDC1 (survival motor neuron domain containing 1)
- STAT5B (signal transducer and activator of transcription 5B)
- SYNGR3 (synaptogyrin 3)
- TGFB1 (transforming growth factor beta 1)
- ZC2HC1C (zinc finger C2HC-type containing 1C)

Gene list: CPC006 HEPG2 6H-BRD-A36630025-0.35
